TMEM229B
Homo sapiens, Enrichr library LINCS L1000 CRISPR KO Consensus Sigs

Set type: genes differentially expressed after knockdown, knockout, mutation or overexpression of the named gene
Resource: https://maayanlab.cloud/sigcom-lincs/#/Download

Up-regulated or higher (240):
PSIP1, HHEX, PLSCR1, DIRAS3, CTSB, ZBTB18, PLAC8, HOXB2, CHL1, MAL, ABHD10, LAPTM5, DEFB1, RCN1, MT2A, SELL, ACAD8, PRKD3, ADAM19, FAM171A1, KLK2, CPOX, GNG7, NCAPD3, TMEM14B,
PNMA1, CMPK1, ALCAM, TMX4, ELOVL5, MRPL40, NUCKS1, AIDA, CD59, DHTKD1, PDIA3, MEAF6, AKT3, NUSAP1, EAPP, ANPEP, HPX, SLC15A2, COPS4, RAB13, SERPINE2, MT1M, PDLIM4, MPP1, CYP1B1,
IMPDH2, GOLM1, GLUL, NIPSNAP2, PRKCA, TNC, CCL5, KLK3, MT1F, SLC4A1, IL27RA, DPYD, ALDH1A1, MS4A1, DCXR, GNAS, RCN2, MT1E, POLE2, NME4, MMP12, CSPG5, SLC25A12, UQCRC2, POLR2L,
CEP68, CYBRD1, PDE4B, MRPS35, NMI, TARP, MOXD1, IFITM3, PCLAF, JCHAIN, PEX11A, MT1H, CYP2E1, ALOX5, DAZAP2, STEAP1, CETN2, PRKAR2B, LRIG1, UBB, GANAB, ANXA1, GAPDH, SUOX, S100B,
SERPINB9, GLOD4, RDH11, FAM111A, RARRES1, GREB1, ATP6V1D, ACAT2, MSMB, CIAO3, TMEM231, CCNA2, MAOB, CD200, RPRD1A, ZDHHC4, SRGN, CCK, HSD11B1, ERGIC2, LY75, PHB2, LTF, RPA2, HLA-DOB,
CD8A, ATP6V0E2, PCM1, CTSG, NES, SUCLG2, PCYOX1L, FKBP5, MT1G, RLN1, RAD23B, AKAP7, CHPT1, TBL1XR1, ECI2, NMT2, UROD, APOC2, PRPF4, LTB, CD2, NPY, GABRP, CFLAR, TWSG1,
ARG2, CNOT8, API5, SPTSSA, CD27, ALB, SORBS1, SPCS3, CD40, HBD, ADA2, SIRT3, ARMCX2, NIPSNAP1, UCHL1, CD38, CXCL12, KRT5, GGH, CRYBG1, GLUD1, CLDND1, GIMAP4, POU2AF1, HAUS4,
RPS17, CADPS2, CNN3, SLC4A4, CCNB2, TGM2, MT1X, TUBA1A, TRIM22, MMP7, ATP2B4, LIPT1, RNF41, MME, CSGALNACT1, MSMO1, CXCL13, MICU2, NEK2, GLUD2, MTMR4, KDM3B, CHI3L1, PIP4K2B, RUBCNL,
FABP7, SRSF1, LSM5, ILK, FECH, LEF1, R3HDM2, IGFBP2, TMEM255A, KCNMB1, PLGRKT, CCL21, NPY1R, PRDX3, IGFBP5, GRAMD1C, FHL1, SORD, MT1HL1, MAT2B, ACAT1, NFIB, A2M, B2M, GPD1L,
SNCA, SMAD1, PDCD4, KCNN4, C1RL, TSPYL4, THYN1, ERLIN2, PSME1, ESD, WFDC2, CKB, NMU, KRT15, PCP4

Down-regulated or lower (246):
PRKCSH, CUX1, IGF1R, SLC2A6, DAAM2, MYO1E, ELN, SPINT1, SLIT2, TENT5A, PGAM1, HMOX1, LAMP5, C1QA, FOXD1, NPR3, DACH1, SIK1, KLF9, CDH17, PERP, MAPK6, KIAA0930, RSAD2, SPATS2L,
C3AR1, RABGAP1L, INA, CHAC1, NFASC, PARP12, TIMP3, SHB, MFAP2, AKR1C3, AQP3, COXFA4L2, DPYSL2, TPBG, JUP, GPC3, KRT19, ERBB4, HOXC6, INSM1, MAST4, MID1, GPX2, MVP, COMP,
PTGER4, GMDS, CHST1, PROCR, AMDHD2, MAP7, UPK3B, AKR1C1, HTRA1, S100P, CARD10, RCAN2, TPSAB1, TGFBI, KCNJ15, DAPK1, RAB9A, DNMT3A, NOTCH1, PLEKHM1, TFRC, ADCY9, SLC38A1, PDZD2, HK2,
SYNJ2, DENND1B, SCGB2A2, MINK1, NVL, TULP4, RAB11FIP1, NR4A1, CRISP3, SYNE1, N4BP1, MORC4, MYRF, AGR2, ABCG1, CLEC3B, STXBP2, CADM1, AUTS2, PLXNB2, NID2, CASP10, GPRC5A, TOX3, COL16A1,
UCP2, MGLL, PIEZO2, LGR5, RPS6KA5, SQSTM1, EZR, AKR1C2, COL14A1, PMP22, TNS3, CD34, DLC1, SCD5, BMP2, LPCAT1, GCH1, TIMP2, MX2, PHLDA3, SV2C, IGF2R, ASS1, TGFBR3, TMEM260,
SOWAHC, LIMCH1, ST18, BSG, ZNF423, CHEK2, RBPMS, LRRC1, CES3, NPC1, ANKRD11, NRCAM, ANGPTL4, HSPB8, WASL, PWP2, CGA, SLIT3, NDNF, STC2, ADM, RTN2, AMIGO2, SNAI2, CHGB,
OSR2, MN1, RYBP, FABP4, NDRG1, MYCN, HSPA6, CACNA2D2, DOCK9, JUNB, NR4A2, NDUFB2, EPCAM, SLCO4A1, LAMB1, CDK18, LMNA, PTK2, TUFT1, MAGEA3, GATA6, DHRS2, IGF2BP3, COL21A1, ENC1,
PHACTR2, DCN, RND3, SLC7A5, EXT1, WSB1, CYP26B1, CTSD, BICC1, FGF7, STC1, EPHX1, ANGPT1, PROM1, SDC1, ISG15, HOXC10, SMAD7, SFRP4, AGAP1, GPX3, PDE10A, ACKR3, SEMA3C, EGR1,
PPP2R5E, ELF4, FLNB, TPPP3, GAS6, DLK1, HSPA1A, MBP, FRY, CD163, PFKL, GADD45A, PLAAT3, THBS2, TASOR2, IL6, TAC1, DACT1, KLF5, ACTN4, ADGRF5, IL6R, GAREM1, RBM34, FNDC3B,
AEBP1, ZNF331, NFATC3, HSPA2, KRT20, LYPD3, GLA, DSP, PTP4A3, HSD17B2, RHOBTB3, TAGLN, CEACAM6, TPSB2, PCDH17, QPRT, TTC28, TSPAN13, PON3, BBX, IER5
